# ILF3 (DataSet_02_148)

Organism: Homo sapiens
Source: KnockTF
Method: differential expression after knockdown or knockout of a transcription factor or cofactor; direction is not given

Most changed genes, in the source's order (500):
ADCY10, SLCO3A1, LSP1, FJX1, LRRC36, ATP8A1, KCND2, COL3A1, ZNF385B, MYH11, SNORA71B, MCTP1, ATP10D, LIPA, FAM86B2, TG, PDE9A, COL28A1, ADRA1D, CLUL1, SLFN13, ITGA6, DUOX2, FA2H, ZBTB16,
SERPINB5, ISX, C2orf78, CCL27, CGN, NLRC5, SCUBE2, ELF3, MYT1, FARP1, SAMD14, SLAIN1, SLC4A11, ATP1A2, TBC1D30, COL10A1, SPTBN5, PRDM16, ST14, EXTL1, ZNF483, NPHS1, ITIH4, KNDC1, ARG1,
MASP1, ADAMTS17, TNFRSF25, SNORA18, NBL1, C1orf21, ADAMTS9, THBS4, LRRN3, EYS, SPAG17, FER1L4, PRKN, CCDC154, LIAT1, SLC7A7, FBLIM1, HAP1, MASP2, SH2D1A, RELB, ARTN, LOC100240735, CHN1, LRRTM1,
CLDN4, ARHGEF33, USHBP1, DGKG, TNFRSF10C, CPE, KLHL10, KLHL29, CHRM3, PTPN14, JAML, SIRPB2, SLC41A2, FAM41C, GBP4, PHOSPHO1, ZNF541, SLC49A3, EBF4, KLF12, EPB41L4A, ZNF709, LINC03124, ARL17B, IQCF3,
PADI4, SP5, CBLN1, EFS, PLCD4, OGFRL1, NKD1, DMRTB1, PKD1L1, ZNF793, APOC4, SAMD9L, GJA4, SLC38A3, SLC6A4, DUOX1, ADAM22, TSHZ3, GRHL3, ABCC13, PEDS1-UBE2V1, SLC2A10, IL15, CDHR2, IGFBP3,
SLC26A7, REPS2, TPRXL, SELENOV, CTSE, PKD2, PRSS38, CNTN3, TNFSF10, RBMS1, GALNT17, H3C6, CYRIA, VCAN, TIE1, RUNX2, TRPV5, TNS3, GDF2, SPINT2, IRS1, CNTNAP2, CD274, COL21A1, HES2,
ST8SIA5, SH3D19, PCDH12, MMP24, SORL1, MTTP, TSSK4, SLC22A13, PRSS50, FCGBP, ZNF415, ALPK3, CYTIP, GNAO1, CARMIL3, LOC440173, RNF125, ABCB11, TMTC1, LYNX1, RIN3, PCOLCE2, COL16A1, PDCD1, LGI4,
RAB37, KIF19, EPS8L3, FOXP3, ATP6V1C2, PRTG, RNASE6, CARNS1, TSNAXIP1, BCAN, DRD2, RGS18, FREM1, RBMXL2, CATSPERE, H3C7, YBX2, RASSF8, CORIN, SLC22A11, GOLGA7B, LGALS4, EGR1, FSTL4, MMP1,
PMFBP1, ENAH, LAMC3, DTX4, CDK15, APP, PSD2, TEKT5, DISP1, SLC1A7, ZC3H11D, TDRD6, RTKN2, MAGED4B, THSD4, HMX2, OCLN, NOX5, LOC93432, BACH2, L1CAM, SLC39A5, SLC22A15, SLC4A1, ANKFN1,
H19, PRAM1, ZSWIM5, JAG1, GCNT1, PDE6G, GRAMD2A, OTOF, SPARCL1, FMN2, MZB1, HMCN1, ASCL1, CCL2, CELF4, TFPI2, ACOT2, KCNK15, SPINK1, CYTH4, SLC30A8, RSAD2, HPGDS, SPRY1, G0S2,
CXCL1, CHST15, PLEKHB1, KHDC1L, SOX8, SEMA3G, LRAT, DSC1, LRIG1, ROBO4, MAGED4, FHIP1A, ZNF22-AS1, SCN3B, EFCAB5, AEBP1, SCN5A, CACNA1F, ADCY1, ARMC3, CLIP4, MARVELD3, KIRREL2, SOX13, UBTD2,
PCDHGA11, APOL3, PKD1L2, EML6, SH3BP4, MT1G, DOCK5, SLC2A6, ZG16B, MT1X, FGFR1, TRIM73, FAM167A, SPATA21, CRYM, UFSP1, STON1-GTF2A1L, HSD17B3, ODAD3, TUBA3D, CCL25, SCNN1D, CD163L1, STRA6, TBC1D3B,
RAD21L1, IGDCC4, ZNF836, MAGEB16, GCKR, AKAP3, GRAMD1B, CDH1, RASGRF1, SDK2, RUNX1T1, LRP2, IQCN, KIF12, TACC2, NTN5, PSD3, KIF26B, TMEM130, SERPINF2, ROBO1, PKHD1, RAB40A, TSHZ2, ADRA2B,
ACVRL1, TMEFF1, SIGLEC10, LOC645434, A2ML1, ZFHX2, MYO1A, MT1H, CD79A, GUCY1B2, ZNF732, DLGAP1, GFAP, FBXL16, TNFSF12, HPCA, SPDYA, KRT13, SLC4A5, FOLR1, ZNF404, ZNF781, CELA2B, DSP, CSTA,
GNGT1, PBX1, FXYD1, P2RX5, GIMAP2, SLC25A34, SECTM1, NPHP1, FBXO43, GEM, ALS2CL, CLIP3, PI16, HFM1, XCL1, ADAM32, ARMH1, TMEM40, C12orf75, LOC613037, NECTIN1, CHRNB4, HTR4, LOC100128398, NLRP11,
CLEC4M, MAFA, CNTD1, CAGE1, FBXO36, HYI, HIC1, SERPINB2, PLAU, AHNAK2, SHANK1, MAP1LC3A, LOC100130950, MATCAP2, TXNDC2, PLA2G3, ITGA7, COL11A2, RUNX3, EPHA8, TGFB2, JAK3, IL33R, EPHB2, LARGE1,
MYBPC3, TNFRSF11A, STK32A, COL4A6, ZNF568, ABHD1, SLC2A14, COL1A2, DHX58, TKTL1, IFIT2, PTGER4, ATL1, S100A14, ARHGEF5, POPDC2, SH2B2, UBE2C, HLA-B, BMP4, FRMD6, SLC7A5P1, CD69, TLCD3B, IMMP1L,
FAM138D, ARSD, GALNT3, YWHAH-AS1, CRB1, TMEM140, ZP1, VSIG4, XIRP2, ZNF354C, GPR19, MGAM, PLCB4, ACSL5, NPFF, ROBO2, KRT79, IL12A, KLHDC1, MYO5B, AADAT, EYA4, TCF7L1, FGF18, KCNE1,
ZFP2, AS3MT, NKX3-2, SLC60A1, ASB16, IL6, OLAH, LY6G5C, SHC2, BST1, DSCR10, DYNC1I1, KCNK6, MNX1, TMEM109, CYP3A5, CYP4F2, FAM107B, NTS, C2, B3GALT4, FAIM2, KLK2, SEMA4D, C6orf52,
C16orf86, ADORA2A, SFXN3, EGFLAM, PSD, TTYH2, IFFO2, TSPAN12, ABTB1, EPB42, CHD5, ALAS2, WNT5B, TUBB1, ALOX12, CALCR, TPD52, ATP8B1, ESR1, SUSD2, RUNDC3A, WWC1, B4GALT6, ABCC11, CHST3
